CRCGN016_MCF10A.WT.HP_24H:M17
Homo sapiens, Harmonizome dataset Carcinogenome Chemical Perturbation Carcinogenicity Signatures

chlorphenamine 33.27 um perturbation at 24 h in MCF10A.WT.HP (Carcinogenome)

Set type: small molecule perturbation
Association: gene-small molecule perturbation associations by differential expression of gene following small molecule perturbation
Measurement: gene expression by L1000 assay

Increased expression (9):
SPAG4, DENND2D, CXCL2, TBX2, GATA2, KCTD5, KDM5A, TPD52L2, IARS2

Decreased expression (15):
PSRC1, PCNA, ITGAE, SLC5A6, RXYLT1, DIPK1A, CTNND1, RGS2, NRIP1, PANK2, BASP1, KIF20A, SGK1, TASP1, SNRPB2
